# BRD-K28366633_-666_VCAP_6.0_h_10.0_um

Organism: Homo sapiens
Source: Harmonizome dataset LINCS L1000 CMAP Signatures of Differentially Expressed Genes for Small Molecules
Set type: small molecule perturbation
Association: gene-small molecule associations by differential expression of gene following small molecule perturbation
Measurement: gene expression by L1000 assay

Increased expression (70):
- TXNRD1 (thioredoxin reductase 1)
- TGFBI (transforming growth factor beta induced)
- CDKN1A (cyclin dependent kinase inhibitor 1A)
- SMAP1 (small ArfGAP 1)
- AKR1B10 (aldo-keto reductase family 1 member B10)
- ENPP1 (ectonucleotide pyrophosphatase/phosphodiesterase 1)
- P4HA2 (prolyl 4-hydroxylase subunit alpha 2)
- BAMBI (BMP and activin membrane bound inhibitor)
- SQSTM1 (sequestosome 1)
- HERPUD1 (homocysteine inducible ER protein with ubiquitin like domain 1)
- UGDH (UDP-glucose 6-dehydrogenase)
- ID2 (inhibitor of DNA binding 2)
- FABP5 (fatty acid binding protein 5)
- ID1 (inhibitor of DNA binding 1)
- HSPB1 (heat shock protein family B (small) member 1)
- GCLM (glutamate-cysteine ligase modifier subunit)
- HSPA1A (heat shock protein family A (Hsp70) member 1A)
- AHSA1 (activator of HSP90 ATPase activity 1)
- ALDH3A1 (aldehyde dehydrogenase 3 family member A1)
- AKR1C2 (aldo-keto reductase family 1 member C2)
- HAPLN1 (hyaluronan and proteoglycan link protein 1)
- ME1 (malic enzyme 1)
- C1QA (complement C1q A chain)
- AKR1C1 (aldo-keto reductase family 1 member C1)
- 1060P11.3
- FTH1 (ferritin heavy chain 1)
- MAFB (MAF bZIP transcription factor B)
- DLX2 (distal-less homeobox 2)
- DSP (desmoplakin)
- HMOX1 (heme oxygenase 1)
- TMEM97 (transmembrane protein 97)
- WWP1 (WW domain containing E3 ubiquitin protein ligase 1)
- DNAJA1 (DnaJ heat shock protein family (Hsp40) member A1)
- ABHD4 (abhydrolase domain containing 4, N-acyl phospholipase B)
- HTATIP2 (HIV-1 Tat interactive protein 2)
- OSER1 (oxidative stress responsive serine rich 1)
- CXCL8 (C-X-C motif chemokine ligand 8)
- CHI3L1 (chitinase 3 like 1)
- HSPA6 (heat shock protein family A (Hsp70) member 6)
- JMJD6 (jumonji domain containing 6, arginine demethylase and lysine hydroxylase)
- CYP1B1 (cytochrome P450 family 1 subfamily B member 1)
- CBR3 (carbonyl reductase 3)
- NQO1 (NAD(P)H quinone dehydrogenase 1)
- HSPB8 (heat shock protein family B (small) member 8)
- HSPD1 (heat shock protein family D (Hsp60) member 1)
- DDIT3 (DNA damage inducible transcript 3)
- TUBB2A (tubulin beta 2A class IIa)
- BAG3 (BAG cochaperone 3)
- CD163 (CD163 molecule)
- IER5 (immediate early response 5)
- SPR (sepiapterin reductase)
- HSP90AA1 (heat shock protein 90 alpha family class A member 1)
- HSPH1 (heat shock protein family H (Hsp110) member 1)
- SLC7A11 (solute carrier family 7 member 11)
- DDIT4 (DNA damage inducible transcript 4)
- ODC1 (ornithine decarboxylase 1)
- DNAJB4 (DnaJ heat shock protein family (Hsp40) member B4)
- DNAJB1 (DnaJ heat shock protein family (Hsp40) member B1)
- KLF4 (KLF transcription factor 4)
- CBR1 (carbonyl reductase 1)
- SLC5A3 (solute carrier family 5 member 3)
- HNRNPH1 (heterogeneous nuclear ribonucleoprotein H1)
- TPD52L1 (TPD52 like 1)
- HSPE1 (heat shock protein family E (Hsp10) member 1)
- HSPA8 (heat shock protein family A (Hsp70) member 8)
- SERPINH1 (serpin family H member 1)
- HSP90AB1 (heat shock protein 90 alpha family class B member 1)
- PIR (pirin)
- CACYBP (calcyclin binding protein)
- AK1 (adenylate kinase 1)

Decreased expression (24):
- GUCY1A1 (guanylate cyclase 1 soluble subunit alpha 1)
- DACH1 (dachshund family transcription factor 1)
- CCL5 (C-C motif chemokine ligand 5)
- GPX1 (glutathione peroxidase 1)
- PLIN1 (perilipin 1)
- TFPI2 (tissue factor pathway inhibitor 2)
- GRWD1 (glutamate rich WD repeat containing 1)
- AZU1 (azurocidin 1)
- ADIPOQ (adiponectin, C1Q and collagen domain containing)
- PODXL (podocalyxin like)
- IFITM1 (interferon induced transmembrane protein 1)
- VSNL1 (visinin like 1)
- CCNE2 (cyclin E2)
- PDE2A (phosphodiesterase 2A)
- CTSG (cathepsin G)
- CDA (cytidine deaminase)
- PRKCD (protein kinase C delta)
- GPRC5B (G protein-coupled receptor class C group 5 member B)
- TSPAN12 (tetraspanin 12)
- CEACAM1 (CEA cell adhesion molecule 1)
- MYC (MYC proto-oncogene, bHLH transcription factor)
- CHSY1 (chondroitin sulfate synthase 1)
- CPM (carboxypeptidase M)
- CDK1 (cyclin dependent kinase 1)
